BRD-K49657628_-666_HT29_6.0_h_10.0_um
Homo sapiens, Harmonizome dataset LINCS L1000 CMAP Signatures of Differentially Expressed Genes for Small Molecules

Set type: small molecule perturbation
Association: gene-small molecule associations by differential expression of gene following small molecule perturbation
Measurement: gene expression by L1000 assay

Increased expression (175):
1060P11.3 ABHD4 ACVR1 ADM AGO2 AKR1B10 AKR1C1 AKR1C2 AKR1C3 ALDH1A3 ALDH3A1 ANKRD10 ANXA1 ANXA5 AQP3 ARC AREG ARF4 ARHGEF2 ATF3 ATP2B1 BAG3 BMP2 C3orf52 CBR3
CD58 CD9 CDKN1A CEBPA CHIC2 COQ10B CRISPLD2 CSGALNACT2 CTSK CTSL CXCL14 DHRS9 DKK1 DNAJB1 DNAJB9 DUSP1 DUSP5 ECM1 EGFR EGR3 EMP1 EPAS1 EPHX1 FABP4 FHL2
FN1 FOSB FOSL1 FOXO3 G0S2 GADD45A GARRE1 GCLM GEM GPC1 GPRC5A HBEGF HERPUD1 HMOX1 HSPA1A HSPA6 IER3 IER5 IL11 IL1R2 INAVA INHBA INPP1 IRF7 ISG20
ITGA6 JAG1 JMJD6 JUN JUNB JUND KCNK1 KDM6B KLF10 KLF4 KLF5 KLHL21 KPNA4 KRT14 KRT16 KRT17 KRT5 KRT6A KRT6B KYNU LAMA3 LAMB3 LAMC2 LDLR LYPD3
MAFB MAFF MAFG MALL MAP1LC3B MAP2K3 MAST4 ME1 MIR22HG NDEL1 NDRG1 NPC1 NQO1 NR4A1 NT5E NTRK2 NUP58 ODC1 PEA15 PGD PHLDA1 PHLDA2 PIR PKP1 PLA2G2A
PLAUR PMAIP1 PMEPA1 PNP POPDC3 PPARD PPIF PPP1R15A PRNP RBMS1 RIOK3 RIT1 RND1 RNF19B S100A2 S100A7 SAT1 SCGB2A2 SELE SERPINB2 SERPINB5 SFN SFRP4 SIK1 SLC30A1
SLC7A11 SMOX SNAI2 SOWAHC SPAG9 SPATS2L SPRR1B SPRR3 SQSTM1 SRGN STK17A STX1A THBD TNFAIP3 TNFAIP6 TPM4 TRIB1 TRIM16 TUBB2A TUFT1 TXN TXNRD1 UGDH UPP1 ZFP36

Decreased expression (53):
ANXA4 AP5M1 ASS1 AURKA B3GNT1 BEX3 BIRC5 C14orf132 CCDC85B CCNA2 COPA CP CYP3A5 DLGAP5 ENO2 ERBB3 GABRP GATA2 HOXA10 IFITM2 IFITM3 KCTD12 KIF20A LOX MAGEA12
MAGEA3 MAGEA6 MAOB MEIS1 METTL17 MYL6B MYRF NREP OBSL1 PEG10 PIK3C2B PIP4K2B PROM1 PRUNE2 PSRC1 PTGS2 PXDN RGS2 SLC11A2 SORL1 SOX4 TIMM9 TMEM106C TSPAN8 TSPYL5
TYMS VTCN1 ZMYM3
